Organism: Homo sapiens
Source: Harmonizome dataset Tahoe Therapeutics Tahoe 100M Perturbation Atlas
Set type: drug perturbation
Association: gene-drug perturbation associations by differential expression of gene following drug perturbation
Measurement: gene expression by RNA-seq

Increased expression (100):
IGF2 ERRFI1 PLOD2 HIVEP2 FNDC3B GBE1 TF ERO1A TNS1 SPTBN1 FAM13A DSPP AGAP1 BHLHE40 PEG3 JMJD1C IGF2BP2 SAMD4A TRIO NEDD9 ARFGEF3 EEF1A1 DTNA KDM3A RUNX1
VEGFA CRY1 AFDN HOOK2 PPP2R2A RYBP ELL2 PRAG1 NAMPT RAI14 GRB10 MAP2K1 SVIL BTAF1 DDIT4 RALGAPA2 RBM39 FHIP1A PTP4A1 EIF4B TMEM181 MAP3K2 ESYT2 ZNF292 FAM117B
ARHGAP21 NGLY1 MYO1B RLF P4HA1 BIRC3 INSIG2 CAMTA1 ATF3 RPL3 KIAA1217 SLC41A2 CHST15 IGFBP3 RERE SPAG9 BNIP3 HELZ WWC2 SYNE1 PTTG1IP ARRDC3 CCNY GCLC FTH1
ADAM17 SOS1 TCIM NDRG1 RB1CC1 EGLN1 TBL1XR1 MDM2 PSME4 MTSS1 ZBTB10 PDE8A MYH9 PER2 PCCA MLLT10 ROBO1 GFPT1 WDR45B PITPNC1 EXT1 HSPA8 ARHGAP26 TLK1 GPCPD1

Decreased expression (100):
- SERPINA1 (serpin family A member 1)
- MT2A (metallothionein 2A)
- SERPINE1 (serpin family E member 1)
- APOB (apolipoprotein B)
- SERPINA3 (serpin family A member 3)
- APOA2 (apolipoprotein A2)
- TIMP1 (TIMP metallopeptidase inhibitor 1)
- TPT1 (tumor protein, translationally-controlled 1)
- TMSB10 (thymosin beta 10)
- GAPDH (glyceraldehyde-3-phosphate dehydrogenase)
- GPC3 (glypican 3)
- SLC38A2 (solute carrier family 38 member 2)
- RPS12 (ribosomal protein S12)
- RPL37A (ribosomal protein L37a)
- TM4SF1 (transmembrane 4 L six family member 1)
- IGFBP1 (insulin like growth factor binding protein 1)
- RPL23 (ribosomal protein L23)
- PLCB1 (phospholipase C beta 1)
- HMGA1 (high mobility group AT-hook 1)
- RPS27A (ribosomal protein S27a)
- FTL (ferritin light chain)
- LRMDA (leucine rich melanocyte differentiation associated)
- APOE (apolipoprotein E)
- RPS19 (ribosomal protein S19)
- C3 (complement C3)
- RPLP2 (ribosomal protein lateral stalk subunit P2)
- RPS24 (ribosomal protein S24)
- RPS8 (ribosomal protein S8)
- RPS6 (ribosomal protein S6)
- RPLP1 (ribosomal protein lateral stalk subunit P1)
- RPL11 (ribosomal protein L11)
- CPE (carboxypeptidase E)
- DCBLD2 (discoidin, CUB and LCCL domain containing 2)
- RPS21 (ribosomal protein S21)
- ENO1 (enolase 1)
- RPL34 (ribosomal protein L34)
- ITIH2 (inter-alpha-trypsin inhibitor heavy chain 2)
- RPL9 (ribosomal protein L9)
- TRIM26 (tripartite motif containing 26)
- GMDS (GDP-mannose 4,6-dehydratase)
- EML4 (EMAP like 4)
- IFI6 (interferon alpha inducible protein 6)
- S100A9 (S100 calcium binding protein A9)
- RPL35A (ribosomal protein L35a)
- ROCK2 (Rho associated coiled-coil containing protein kinase 2)
- VCL (vinculin)
- NKD1 (NKD inhibitor of Wnt signaling pathway 1)
- UBC (ubiquitin C)
- PDLIM5 (PDZ and LIM domain 5)
- AHSG (alpha 2-HS glycoprotein)
- ZBTB20 (zinc finger and BTB domain containing 20)
- RPS3 (ribosomal protein S3)
- PTMA (prothymosin alpha)
- RPL12 (ribosomal protein L12)
- DLC1 (DLC1 Rho GTPase activating protein)
- NUCKS1 (nuclear casein kinase and cyclin dependent kinase substrate 1)
- ITPR2 (inositol 1,4,5-trisphosphate receptor type 2)
- FRMD5 (FERM domain containing 5)
- RPL28 (ribosomal protein L28)
- ITGAV (integrin subunit alpha V)
- DDX5 (DEAD-box helicase 5)
- RPL31 (ribosomal protein L31)
- KRT8 (keratin 8)
- ITGA2 (integrin subunit alpha 2)
- ARL6IP1 (ARL6 interacting reticulophagy regulator 1)
- MARCKS (myristoylated alanine rich protein kinase C substrate)
- ISG15 (ISG15 ubiquitin like modifier)
- RACK1 (receptor for activated C kinase 1)
- SLC16A3 (solute carrier family 16 member 3)
- IFITM1 (interferon induced transmembrane protein 1)
- PTCHD4 (patched domain containing 4)
- A2M (alpha-2-macroglobulin)
- SCD (stearoyl-CoA desaturase)
- MYL12A (myosin light chain 12A)
- PTPRF (protein tyrosine phosphatase receptor type F)
- RPS13 (ribosomal protein S13)
- AMBP (alpha-1-microglobulin/bikunin precursor)
- RPS23 (ribosomal protein S23)
- RPL36A (ribosomal protein L36a)
- ARHGAP18 (Rho GTPase activating protein 18)
- CAMK2N1 (calcium/calmodulin dependent protein kinase II inhibitor 1)
- UBE2D2 (ubiquitin conjugating enzyme E2 D2)
- RPL18 (ribosomal protein L18)
- TMEM123 (transmembrane protein 123)
- RPS25 (ribosomal protein S25)
- MAML2 (mastermind like transcriptional coactivator 2)
- ZFHX3 (zinc finger homeobox 3)
- EIF4A1 (eukaryotic translation initiation factor 4A1)
- APOA1 (apolipoprotein A1)
- UBASH3B (ubiquitin associated and SH3 domain containing B)
- RPS14 (ribosomal protein S14)
- RPL37 (ribosomal protein L37)
- ARID3A (AT-rich interaction domain 3A)
- LIMS1 (LIM zinc finger domain containing 1)
- BCL2L1 (BCL2 like 1)
- MRTFA (myocardin related transcription factor A)
- RPL32 (ribosomal protein L32)
- POTEF (POTE ankyrin domain family member F)
- DHRS2 (dehydrogenase/reductase 2)
- RPL26 (ribosomal protein L26)

Gene list: Cloxacillin (sodium)_HepG2/C3A
Cloxacillin (sodium) perturbation in HepG2/C3A cell line (Tahoe Therapeutics)
